SA-97343
Homo sapiens, Enrichr library LINCS L1000 Chem Pert Consensus Sigs

Set type: genes differentially expressed after treatment with a drug or compound
Resource: https://maayanlab.cloud/sigcom-lincs/#/Download

Up-regulated or higher (248):
ACTC1, TGFBI, NUDT11, IL1R1, TMOD1, SLC16A1, CD14, EMP1, AMIGO2, THBS4, SLC7A7, PLAU, BAG2, APOD, BIK, SOX9, ENTPD6, HMGA1, SERPINF1, APOC1, HSD11B1, MAPK1IP1L, TF, TCEAL2, SFRP4,
GPX1, CDC42, SULF1, FMO5, SPON1, DCTD, PIR, ABCC3, ASPN, PFKP, CDC45, SPOCK1, CARMIL1, RAD23B, COL5A2, WNT5A, CRIP2, IGFBP5, CFB, NRCAM, LPAR6, KLK6, MEIS2, GLRX2, MMP11,
RGS2, MKNK1, RAB20, LAMC2, AKAP12, MRPS16, LTBP3, SATB2, VDAC1, ANP32B, TGM2, MAOB, TM9SF2, CHRDL1, NOX4, SOBP, MMD, EML3, PSMB1, LUM, SERPINB9, ARHGAP5, ELOVL5, PAX8, ANG,
CXCL10, SLC4A4, UGT2B28, APOC2, CXCL5, COL1A2, SLC38A6, DHRS3, MTMR11, HIRA, ATF4, SLC1A1, NPAS2, ACKR3, PRPF6, RARRES1, BIN1, PTPRM, TMEM51, COL1A1, DCN, MOXD1, ARHGEF3, NXN, DES,
SLC12A7, ST6GAL1, SEC14L2, RGS10, ROBO1, HEY1, MYBPC1, AKR1C2, ZNF706, NID2, TDRD7, RETREG3, ADAP2, GCLC, MKKS, LRRC8B, GALNT7, SELENOT, MPC2, PSMA6, SCD, TM4SF1, NUP85, COL3A1, CLDN1,
C1QTNF3, PLA2G2A, COL11A1, CILP, TM4SF4, SLC11A2, POLR2I, LMO4, PDZRN3, NBL1, POSTN, MMP12, PCCB, AGR2, PRKD1, CD200, TTN, SOD2, TBC1D8, TRIM16, TBX3, TALDO1, ISG20, NCAM1, TNFAIP2,
COLEC12, FOXF1, THBS2, PDLIM3, MRPL57, DNAJC7, ATIC, PI3, PLAAT3, TSPAN8, SHTN1, PLCB1, PSAT1, GCNT3, KLK10, STEAP1, LCN2, SRSF6, TPM2, BRD3, MFNG, PDE8B, AADAC, CSGALNACT1, NEFH,
GPX2, CDKN2C, SMAD1, PANK2, COL7A1, MYRF, PALLD, RBP1, FAM114A1, PHF11, AKR1B10, ABLIM1, WDR7, BCAS1, C1R, CYP24A1, MSMB, LGR5, TMX4, DUSP22, PCMTD2, DPP4, LGALS8, AKR1C1, WWTR1,
TPD52L1, HLA-DMB, COMMD3, PSMD14, PCGF2, SORBS1, ALDH1A3, AHNAK, AEBP1, ACACA, MYO5C, GYG1, SLN, CLMN, BHLHE41, UCHL1, PLN, IGFBP6, MTUS1, CXCL8, ANXA1, ID1, CD34, NEBL, ADAMTS5,
RER1, LGALS1, ALDH3A1, ABCG2, ZMIZ2, FN1, MMP10, RIN2, PLOD2, ALDH1A1, NQO1, TCIM, NKX3-1, HSPA12A, ABCC1, MTG1, MRPS28, COA3, VSIG4, IDH2, WTAP, AKR1C3, C1S

Down-regulated or lower (248):
SORL1 CHD9 BEX1 RCAN1 SCGB2A1 LMO2 PRIM2 GPNMB PRTN3 FLT3 MCFD2 CYTL1 RUNX3 RGS13 CSRP2 KLF13 TIMM22 TENT5A PLS3 CST7 PRODH CCDC81 LIN28A SMCHD1 GNAS
RAB13 SPINK5 ZNF281 RNF19B CDH1 SMURF2 POLR2K PRG2 UBB KCTD12 HLA-B KRT14 MSMO1 RPS26 RNASE3 GALNT3 SLC26A3 PGRMC1 ARMCX2 SYNJ1 FABP1 DHRS2 BANK1 BPI TUBB2B
MS4A12 MGLL MEIS1 OPN3 C4BPA WT1 LITAF CA2 FNDC3B TPST2 MAB21L1 OAT PPP4R3A CD55 AHCYL2 SH3YL1 RHOB FGFR1 PPA1 SDCBP MIS18BP1 NEFM QPRT L1TD1 DDX3Y
KIT ANPEP PSMD10 CDC7 PRKAR1A MXRA7 HAL NR1H2 PELI1 RYBP ADD3 TLK2 TRIP6 ARG1 ZNF91 IL7R ZNF586 DKK2 EIF1AY RECK SELENBP1 ANKRD11 LBH PAX5 S100A8
ZNF395 GAS6 CRISP3 CLPX ENPP2 PNMA2 SELENOP SCG2 CEACAM7 PEG10 ZNF273 ZNF43 EXOC5 SEC14L1 EMX2 ARMCX3 MYLIP TRIM22 CLCA2 CEP83 PADI2 CPA3 ACTN4 MVP CX3CR1
ATXN7 MAN2A1 DNASE1L1 TTPAL CLEC2D ZNF512B IREB2 RCAN2 PVALB FNDC3A PCSK1 RBM41 SFTPB MT1E CHEK1 DEFA4 STK17A CHGB MFAP4 MT1X LIMA1 HLA-C GALNT6 FTO NFATC3
CDHR1 ADM LGALS3BP CYFIP2 LYPLA1 SLC18A2 HK2 TSPAN3 CFTR STEAP3 ATP8B4 CTSG GGH APLP2 DAB2 RASGRP3 EPHA3 RHOBTB3 AMT PRDX2 PRKD3 AUTS2 MAGEA6 AZU1 PTGER4
IL6R CASP3 CCNG1 KRT5 TRIB2 FAM3C BRIP1 CXCL12 FDPS RAB8A RPS17 PLAGL1 CACNA2D2 SCAF11 HPCAL1 DNAJC6 PKIA MOAP1 SH2B2 SLC39A8 SCAF4 KDM5D CA12 ACKR1 STK17B
SEL1L3 CRABP1 DPM3 TOPORS PODXL LY6E ADCY1 MTCL1 ZNF12 MARCKS PDLIM2 MYBL1 RABGGTB CD72 S100A9 RNF11 CXCL13 CEACAM8 TGFB1 MS4A1 SCGB2A2 JMJD6 ZIC3 TLR4 GPM6B
IFIT2 PPP1R16B LY75 MBP MT1H MAGEA3 MPO ZMIZ1 TCF7L1 HMGCS1 MT1HL1 LSM5 CITED2 FOLR1 MS4A3 ANGPT1 DHCR7 DLK1 TOB1 EAF2 MKNK2 LAPTM4A P2RX5
